Gene set: Genes Down-Regulated In Astrocytes Of zQ175DN Vs WT PMID32681824
Species: Mus musculus
Database: Enrichr library HDSigDB Mouse 2021
Study: PMID:32681824
Set type: gene signatures collected for Huntington's disease research
Resource: https://www.hdinhd.org/

Genes (40):
Pnisr, Penk, Apoe, Ddah1, Grin2c, Ttr, Phka1, Lsamp, Gabrb1, Tspan7, Crym, Ttyh1, Ntrk2, Arglu1, Ntsr2, Glul, Vcl, Cspg5, Sik3, Ndrg2, Nxn, Plp1, Kcnn2, Hes5, Tcf4,
Hnrnpa2b1, Cst3, Ptn, Dclk1, Prex2, Farp1, Atp1a2, Ckb, Slc1a2, Enah, Cpe, Son, Clu, Bcan, Trps1
